BRD-K12184916_NVP-BEZ235_MCF10A_3_h_3.33_um
Homo sapiens, Harmonizome dataset LINCS L1000 CMAP Signatures of Differentially Expressed Genes for Small Molecules

Set type: small molecule perturbation
Association: gene-small molecule associations by differential expression of gene following small molecule perturbation
Measurement: gene expression by L1000 assay

Increased expression (42):
ABCC5 ADGRG6 ALCAM ASPM ATF3 BLNK BTG1 CBLB CCNG2 CDKN1B CITED2 CLC CYTH1 FOXN3 GADD45A GADD45B HBP1 IDS IGF1R IGFBP5 KIF14 KLF2 KLF6 KLHL21 LAGE3
MGLL NR4A2 OGA PIK3IP1 PTK2 RARRES1 SOX4 SYNE2 TFAP2A TFPI TLE4 TMSB15A TSC22D3 TUBA1A TUBB2A VNN1 YPEL5

Decreased expression (42):
1060P11.3, ACTN1, AGT, ALDH2, BAG2, CA12, CCND1, CDC25A, CEACAM6, CLU, CNOT4, CXCL13, EXOSC4, FASTKD5, HES1, HSPA1A, KLK10, LOC100505650, LTF, MAT2A, MMP7, MYLK, PALLD, PCP4, PHLDA1,
PON2, PPP1R3C, PRAME, RAD51C, RARRES2, RPL39L, RRS1, S100A8, SCG5, SCGB2A1, SEM1, SERPINA1, SFRP4, SPAG4, SPP1, WFDC2, WT1
